# H2AC19

Organism: Homo sapiens
Source: Harmonizome dataset CM4AI KOLF21J CRISPRi Gene Perturbation Atlas
Set type: gene perturbation
Association: gene-gene perturbation associations by differential expression of gene A following perturbation of gene B
Measurement: gene expression by RNA-seq

H2A clustered histone 19 (NCBI Entrez Gene Database, 723790)

Increased expression (255):
GOLGA8H, RAD51AP2, CORT, GNG8, PCDHGA1, UPK3B, SPDYE2B, PDZD9, TNFRSF13B, SGPP2, ADRA1B, GABRR2, SHD, MRAP, NLRP1, KCNE4, IL2RA, PDCD1LG2, LRRC8C-DT, LYNX1, SLC16A8, ALDH1A2, NRROS, CNTN5, CLDN34,
HAL, UCP1, F7, TNFSF10, WNT16, PCDHGC5, PEAR1, XKRX, SLC23A3, HAS1, HCRTR2, SLC28A3, OCM2, FMOD, TDO2, STAP1, DNAAF1, MYH4, BTBD16, HRG, ST6GALNAC2, SPX, KLLN, MYEOV, S100A9,
TMPRSS7, LONRF3, NPIPA8, TREML2, B3GNT6, CELA1, TWIST1, BEST3, ASPA, FRK, KLF14, MS4A6E, CFHR3, TPBGL, PLEKHG7, PNPLA1, ZACN, ARMS2, OASL, CATSPER1, GAST, IL31RA, SLC9A2, SLC12A3, LOC124906892,
TLE6, GGT5, MYBPHL, CHRND, HBA1, CSTL1, TMEM119, SIGLEC9, FNDC7, TUBB1, OPRL1, GABRA6, GJB5, C8orf48, CTRC, SCN2B, LGSN, PPBP, OR1A1, PON1, PCDHB1, SPDYE4, CXCL14, CABCOCO1, TAS2R50,
CFAP97D1, ADAM2, SLC47A2, SPATA4, TBX15, TRIM55, AGXT2, TPSG1, BTNL2, SERPINB10, OR6C75, MORC1, CCDC154, ZNF703, OXGR1, AMIGO1, EBLN1, HCRT, H2AC1, MYF6, SEL1L2, CSF1R, RBBP8NL, SLC25A31, TSPAN19,
KCNA2, CSP2, LRRN4, CIMAP1D, PRSS37, VAV1, PPP1R14C, ARMH2, ZCCHC12, CD8B2, PTPN20, VSTM1, ZC3H12D, MDFIC2, ACSS1, KRT15, CMTM2, OR5A1, METTL18, ANXA8, HIGD1B, WFDC10A, GREM2, HEPN1, CETP,
CD8A, ANXA2R, MT3, TEX36, ASAH2, LRRC74A, CLPSL1, VPREB3, HCAR1, AGR2, MAPK11, MEIG1, PLCD4, PMIS2, TMEM275, TMEM88, AHSG, ZNF534, PATE2, GPR82, CD38, BARX1, CREBZF, EI24, SLC9A6,
MTRF1L, KDELR3, PDZK1, NEMP1, SLC22A17, NUP155, APPL1, CIART, MINPP1, ZNF775, UGP2, DCAKD, ZNF620, ZSCAN10, PELI3, ODAD4, SON, OAS3, NECTIN4, OGFOD2, USP36, ZFYVE1, EBI3, ASMT, APOA1,
TMEM82, PEX12, ZNF611, PRCD, EPO, PPEF1, TMEM140, INTS9, DDX43, MCM3, ZMPSTE24, DPP8, OLFML1, SCRG1, SYAP1, PI4K2A, ZNF100, DDB1, ARHGAP11A, DHRS3, TAF1A, ATP7B, GMFB, MINDY2, NKD1,
ARID3B, UNG, MAP6D1, KCNMB2, UBAC2, PAFAH1B2, RPL37A, CCDC18, PRUNE2, HSD17B3, TUSC2, SPOUT1, MLH1, SDR42E1, CCNG1, SPDYE16, SLC25A1, TMT1A, ZNF638, WBP4, AP1S2, ZNF439, PLEKHG3, ADAMTS17, MRAP2,
RAVER2, UBN2, CCT5, A1BG, LMTK2

Decreased expression (136):
- SLC10A1 (solute carrier family 10 member 1)
- PLXDC1 (plexin domain containing 1)
- HJV (hemojuvelin BMP co-receptor)
- LYPD1 (LY6/PLAUR domain containing 1)
- ARHGAP30 (Rho GTPase activating protein 30)
- NFIX (nuclear factor I X)
- DLK1 (delta like non-canonical Notch ligand 1)
- MYL10 (myosin light chain 10)
- ACSL5 (acyl-CoA synthetase long chain family member 5)
- ACSM1 (acyl-CoA synthetase medium chain family member 1)
- KLB (klotho beta)
- MYH3 (myosin heavy chain 3)
- GH2 (growth hormone 2)
- MISP3 (MISP family member 3)
- LHX1 (LIM homeobox 1)
- GGTA1 (glycoprotein alpha-galactosyltransferase 1 (inactive))
- TOMM20L (translocase of outer mitochondrial membrane 20 like)
- MRPL53 (mitochondrial ribosomal protein L53)
- SH2D7 (SH2 domain containing 7)
- LMO1 (LIM domain only 1)
- KCNJ4 (potassium inwardly rectifying channel subfamily J member 4)
- SERF1A (small EDRK-rich factor 1A)
- RAPSN (receptor associated protein of the synapse)
- PLK5 (polo like kinase 5 (inactive))
- FAM186A (family with sequence similarity 186 member A)
- AIPL1 (AIP like 1 HSP90 co-chaperone)
- CDKN2A (cyclin dependent kinase inhibitor 2A)
- MAGEB17 (MAGE family member B17)
- MYOCOS (myocilin opposite strand)
- GLB1L2 (galactosidase beta 1 like 2)
- JAML (junction adhesion molecule like)
- MAMDC4 (MAM domain containing 4)
- C17orf113 (chromosome 17 open reading frame 113)
- NR1D1 (nuclear receptor subfamily 1 group D member 1)
- MATCAP2 (microtubule associated tyrosine carboxypeptidase 2)
- RIN1 (Ras and Rab interactor 1)
- RSAD2 (radical S-adenosyl methionine domain containing 2)
- LYL1 (LYL1 basic helix-loop-helix family member)
- EBF4 (EBF transcription factor 4)
- DAPL1 (death associated protein like 1)
- S100A14 (S100 calcium binding protein A14)
- AKR1C1 (aldo-keto reductase family 1 member C1)
- FERMT3 (FERM domain containing kindlin 3)
- EXD3 (exonuclease 3'-5' domain containing 3)
- ULK1 (unc-51 like autophagy activating kinase 1)
- KCTD16 (potassium channel tetramerization domain containing 16)
- ADGRE2 (adhesion G protein-coupled receptor E2)
- TMEM92 (transmembrane protein 92)
- ZBTB14 (zinc finger and BTB domain containing 14)
- NSMCE4A (NSE4A component of SMC5/6 complex)
- MAP10 (microtubule associated protein 10)
- MARCHF9 (membrane associated ring-CH-type finger 9)
- TNFRSF13C (TNF receptor superfamily member 13C)
- MICOS13 (mitochondrial contact site and cristae organizing system subunit 13)
- COL4A1 (collagen type IV alpha 1 chain)
- CFAP95 (cilia and flagella associated protein 95)
- RNF43 (ring finger protein 43)
- SPDYE18 (speedy/RINGO cell cycle regulator family member E18)
- ACP6 (acid phosphatase 6, lysophosphatidic)
- ZBTB11 (zinc finger and BTB domain containing 11)
- NUCB1 (nucleobindin 1)
- GMIP (GEM interacting protein)
- SCX (scleraxis bHLH transcription factor)
- ASIC2 (acid sensing ion channel subunit 2)
- SYT16 (synaptotagmin 16)
- ATPSCKMT (ATP synthase c subunit lysine N-methyltransferase)
- UBP1 (upstream binding protein 1)
- CCNYL1 (cyclin Y like 1)
- GLI3 (GLI family zinc finger 3)
- CEP55 (centrosomal protein 55)
- DRC2 (dynein regulatory complex subunit 2)
- METTL24 (methyltransferase like 24)
- RGPD8 (RANBP2 like and GRIP domain containing 8)
- DKKL1 (dickkopf like acrosomal protein 1)
- RAB27B (RAB27B, member RAS oncogene family)
- MAP2K1 (mitogen-activated protein kinase kinase 1)
- XKR8 (XK related 8)
- HSPB1 (heat shock protein family B (small) member 1)
- PHF21B (PHD finger protein 21B)
- B3GNT7 (UDP-GlcNAc:betaGal beta-1,3-N-acetylglucosaminyltransferase 7)
- GCLC (glutamate-cysteine ligase catalytic subunit)
- DIMT1 (DIM1 rRNA methyltransferase and ribosome maturation factor)
- NAT14 (N-acetyltransferase 14 (putative))
- CFAP144 (cilia and flagella associated protein 144)
- RNPEP (arginyl aminopeptidase)
- ADPRH (ADP-ribosylarginine hydrolase)
- C19orf85 (chromosome 19 open reading frame 85)
- NUTM2G (NUT family member 2G)
- SLC24A4 (solute carrier family 24 member 4)
- PROM2 (prominin 2)
- NKD2 (NKD inhibitor of Wnt signaling pathway 2)
- ZNF540 (zinc finger protein 540)
- ACTG2 (actin gamma 2, smooth muscle)
- CYP4X1 (cytochrome P450 family 4 subfamily X member 1)
- ANKRD40 (ankyrin repeat domain 40)
- PADI2 (peptidyl arginine deiminase 2)
- SMCO2 (single-pass membrane protein with coiled-coil domains 2)
- AURKA (aurora kinase A)
- NRXN1 (neurexin 1)
- KYNU (kynureninase)
- OSCAR (osteoclast associated Ig-like receptor)
- TECPR1 (tectonin beta-propeller repeat containing 1)
- PSMA5 (proteasome 20S subunit alpha 5)
- TSPAN12 (tetraspanin 12)
- SSPN (sarcospan)
- CMC1 (C-X9-C motif containing 1)
- SPTAN1 (spectrin alpha, non-erythrocytic 1)
- SPMIP4 (sperm microtubule inner protein 4)
- RABL6 (RAB, member RAS oncogene family like 6)
- MRPS35 (mitochondrial ribosomal protein S35)
- IFT54 (intraflagellar transport 54)
- DGKH (diacylglycerol kinase eta)
- VAC14 (VAC14 component of PIKFYVE complex)
- NEURL2 (neuralized E3 ubiquitin protein ligase 2)
- ERI1 (exoribonuclease 1)
- MRPL32 (mitochondrial ribosomal protein L32)
- RABEPK (Rab9 effector protein with kelch motifs)
- COG7 (component of oligomeric golgi complex 7)
- NEK11 (NIMA related kinase 11)
- COQ2 (coenzyme Q2, polyprenyltransferase)
- ZNF628 (zinc finger protein 628)
- KATNA1 (katanin catalytic subunit A1)
- FKBP2 (FKBP prolyl isomerase 2)
- ABCD1 (ATP binding cassette subfamily D member 1)
- ARL6IP4 (ARF like GTPase 6 interacting protein 4)
- TRIM38 (tripartite motif containing 38)
- NAA38 (N-alpha-acetyltransferase 38, NatC auxiliary subunit)
- SPON1 (spondin 1)
- ANKMY2 (ankyrin repeat and MYND domain containing 2)
- NOC4L (nucleolar complex associated 4 homolog)
- SLC22A3 (solute carrier family 22 member 3)
- SLC35B4 (solute carrier family 35 member B4)
- GALE (UDP-galactose-4-epimerase)
- SH3RF1 (SH3 domain containing ring finger 1)
- ADCK1 (aarF domain containing kinase 1)
- CPVL (carboxypeptidase vitellogenic like)
